Organism: Homo sapiens
Source: Harmonizome dataset Tahoe Therapeutics Tahoe 100M Perturbation Atlas
Set type: drug perturbation
Association: gene-drug perturbation associations by differential expression of gene following drug perturbation
Measurement: gene expression by RNA-seq

Increased expression (100):
PM20D1 PDE10A DST KYNU PDLIM5 SPOCK1 VCL HNRNPA2B1 SMOC1 GRAMD1B ASPH ZSWIM6 GDA DYNC1H1 INTS6 DOCK4 PSD3 SMAD2 HSP90AA1 FMNL2 SH3KBP1 HERC4 PRKN COL8A1 ATP2B1
TRIO ADARB2 PCBP2 CTIF TGFBR1 EXT1 TBC1D8 RAD51B MAML3 PTEN CRIM1 SPTBN1 ATXN1 AKAP13 ATP1B3 POTEF FNDC3B NT5C2 BMP6 MYOF PLEKHA5 DNER DOCK5 GPC6 ARIH1
RPL27 OGDH PCBP3 GBE1 AGTPBP1 LDHA AUTS2 RPS12 CREB3L2 MCTP1 EIF3A NPM1 SAMD4A RPL4 PTPRM MYH9 ADARB1 HDAC4 RAB3B FLNB NRXN3 RPS4Y1 AP1S3 ARHGEF7 MCL1
IMMP2L WWTR1 GPHN ITPK1 NCAPG2 SDK1 WWOX RABGAP1L HSPA8 GLS2 SFPQ PITPNC1 RPL9 IRS2 TRAPPC9 FBXL7 ACTG1 DSCAM USP9X DNAJC5 EIF4G3 PTPN14 SRGAP1 RPS4X BCAR3

Decreased expression (100):
FN1, GAPDH, NAMPT, HSP90B1, IGFBP3, ADAMTS6, SEMA3A, WARS1, TM4SF1, VIM, HSPA5, TMSB10, PTMA, RASSF8, CYP1B1, RBMS3, PDIA3, CANX, PTPN12, SOX4, OSMR, TMX4, CTSL, TFPI2, TGFBI,
LAMB1, S100A6, STC1, SLC16A6, PLCB1, NCKAP5, RGS2, SEMA3D, PDE3A, SCN3A, TNFAIP3, ERO1A, KIAA0825, HLA-A, HLA-B, IL6, FOXC1, ZMYND8, P4HA1, INHBA, TNFRSF19, IFIH1, TMSB4X, ITGA2, CTNND2,
PTGR1, ERC2, ZC3HAV1, IFIT3, RPL34, CD55, PRKRIP1, MXI1, AKR1C1, RBPJ, P4HB, SOX6, UBC, FTH1, NPEPPS, B2M, RPLP1, TENM3, ZBTB38, ESM1, CCL5, EGR1, WDR45B, BASP1, PDIA6,
OASL, ZEB2, NEDD1, SERPINB2, CRLF2, CNOT2, GOLGA4, TPM4, SRGN, PRSS23, MAP3K2, FAM13A, GPRIN3, PHF21A, TENT5A, KMT2E, TFPI, BMERB1, EIF1, ADGRB3, PYGL, S100A10, AFF4, CEP170, LRRFIP1

Gene set: Norepinephrine (hydrochloride)_NCI-H460
Norepinephrine (hydrochloride) perturbation in NCI-H460 cell line (Tahoe Therapeutics)
